GSE232631_0_v_3_brca2_mouse
Mus musculus (genes given as human orthologs), Harmonizome dataset RummaGEO Gene Perturbation Signatures

mammary epithelium basal cells wildtype bio rep strain mmtvcre brca2(fl/fl) trp53(fl/+) wt vs mammary epithelium basal cells mmtvcre/brca2/trp53 knockdown bio rep strain mmtvcre brca2(fl/fl) trp53(fl/+) brca2ko (RummaGEO, )

Study: GSE232631
Link: https://rummageo.com/term-search?q=GSE232631
Set type: gene perturbation
Association: gene-gene perturbation associations by differential expression of genes across RNA-seq samples from NCBI GEO
Measurement: gene expression by RNA-seq

Increased expression (685):
CHL1 SPRR1B TSPAN18 CYTIP SLC26A9 LIPH PCSK1 ARL5B RAD51AP1 FBXO5 TRIM21 FOXC1 DIAPH3 CIP2A SYTL5 ACSBG1 ZMAT4 KRT15 CCL20 STMN1 RRM2 CDC25B DNASE2 CA2 KNSTRN
BLM SHISAL1 IRF7 CDCA3 SYT7 KRT6A SMC2 PSMB9 CDK1 TWIST1 RGS7 FGB PLAC8 PRUNE2 WDR62 HS3ST5 MXD3 AREG MMS22L SEL1L3 SLC5A9 PANX3 KRT6B NRG1 HELLS
COL8A1 IL1RN AURKA COPS3 STIL ANKLE1 VIPR1 LGALS3BP BASP1 SOSTDC1 HASPIN EIF2AK2 SNAI3 CGN CLDN4 CLDN8 PRKG2 DHX58 FBLN2 EXTL1 ATP8B1 KCNC4 ELF5 CDKN2C STAT2
USP18 KNL1 FAM178B CRB1 SLC15A2 KIAA0040 FOXA1 HPSE2 SLC38A1 DUSP8 DSC3 ITIH2 FEN1 KIF15 CELSR3 PAK6 ZNF750 KRTDAP SEC14L5 RESF1 LHFPL1 IL33R DGKI TMEM114 GJB2
CCL5 TRAIP CENPF SERPINE2 RBM47 NCAPG DPYSL5 MKI67 CENPA CENPK ERCC6L PIMREG ASIP PLK4 SLC38A4 NRG2 CYP26B1 HK2 TRAFD1 NEK2 GGA2 FXYD1 S100A14 CD79B LRRC8B
C1orf210 BSPRY CKAP2L CHEK1 CDC45 MIS18A SGO2 IQGAP3 LIG1 NAV3 MYO7A H2AC4 IFIT2 SLC28A3 TNIP3 DOCK10 VAT1L STRA6 DCT UGT8 TMEM150C SLC16A12 SPC24 GJA3 ALX4
TEDC1 GALNT9 DAXX CYP4B1 PSRC1 PLCG2 BATF2 CPXM1 CHIT1 NCAPG2 TOP2A GAD1 FAIM2 B2M NOS2 LTBP1 SHCBP1 CMPK2 DAZL KCP PIM1 EMID1 NCAPD2 ADH7 ZNF367
COL9A1 GPR87 SLC38A6 AQP5 GCK KIT KIF22 KIF4A FSCN1 CYP2F1 HOXC13 FOXM1 SRD5A1 SORCS3 SELENOH CYBRD1 HELZ2 TICRR GPR83 BPIFB6 GPR132 BIRC5 CLDN2 SFRP1 KIF2C
NPTX2 CLDN7 NREP SERPINB10 NIPAL1 BDH1 DSN1 CDCA2 WFDC3 SLC6A14 TRH APLN POLE SUSD1 FBLN5 LNX1 SGO1 SERPINA9 ANLN AASS DSG3 ALKAL2 MUC4 MYB E2F2
RSAD2 GPHA2 CSN2 TNC ISG15 DPYSL4 SHISA7 FAM111A E2F1 MELK LBHD2 AKAP12 HJURP ADCY2 FIBIN GPT2 COL4A1 FGD3 SPMIP3 PIF1 VSTM2A RAD51 IFI27L2 HDC SNORC
CHCHD10 APOC1 ACP5 DCK CHST2 ARNT2 FANCA NCOA7 LBP SPP1 TAP1 MSX2 DNAAF8 MOXD1 CENPP PLXNA2 CCND2 BCL2L14 TPX2 NPR3 RBL1 MPPED2 TMEM54 MASTL CDC25C
DEPDC1 CHTF18 CNMD KAZALD1 TCFL5 CH25H XAF1 RNF17 EGFLAM BARD1 TMEM108 MBOAT1 CD274 ULBP1 IGF2BP1 CYP1A1 CENPE FRAS1 TCF19 RERG CHAF1B COL7A1 GRHL3 AURKB CYP24A1
CNTN5 B3GALT5 CSN1S1 UBE2C ADAMTS9 RACGAP1 DHRS9 TMEM59L S1PR3 NTRK2 SERPINB11 EPGN IRF8 CA12 ROR2 TINAGL1 CNTN1 FCGBP HEY1 MAL2 XDH THEM5 PMAIP1 KCNJ15 FIGNL1
FOXI3 POU2AF1 UHRF1 CALCA SKA1 PTCH2 STARD13 OCLN CRACDL COL23A1 PADI3 PI15 FANCD2 GALNT6 SPAG5 UBD RNFT2 LPAR3 LTF KIF20A BST2 MCM5 BUB1 DOCK8 ODAPH
BEX2 CLEC11A FBLN1 BHLHE22 DMKN NCKAP1 INCENP ASF1B EMP1 ELAPOR1 RASAL1 S100A3 ALCAM CLDN11 LAMP5 PARP9 SLC26A7 PDE3A DOK5 CCNF EMP3 TRIB2 TRIM25 NPAS4 MAD2L1
ENPP3 MARVELD2 WNT6 RAMP1 NLRP10 H1-2 RGS2 RET TP53INP2 FANCI CKMT1B SMC4 RAP2B LAP3 GPAT2 COL2A1 NOCT SLC5A1 CCNA2 SV2B PPP1R9B PTGS2 LGALS3 DLGAP5 GRAMD2B
SCRG1 MECOM NCAPH IGF2 RNASEL CALML3 SPTLC3 RGS16 MEGF10 CHST9 GALNT14 TPH1 H3C13 IL33 NLRC5 H1-5 CXCL9 ARHGAP19 SLCO4A1 LY6D POU6F1 ADD2 COL11A1 CEP55 INHBA
ATP8A2 GLI1 ATP12A TMC5 TROAP MEST PSMB8 DMRTA1 KIF20B ABCG1 EGR4 SLC7A8 MIS18BP1 CPE AGRN PRC1 TACC3 NEIL3 FLRT2 KCNN4 SAMD13 CILP TMC7 MMP15 ARHGAP11A
NUF2 KCNK9 TACSTD2 FGF12 TTK CENPI ECI2 BCAS1 FOLR1 CENPN MX1 EDN1 MYBL2 CFI SORCS2 NUP210 TAGAP TMEM79 GABRP CCNB1 FAM184B COL4A2 CRLF1 RSPO3 CHAF1A
SERPINB2 DRD4 CLSPN PARP14 ARHGDIB TNFSF11 SLC26A5 HP PAPPA IZUMO1R CENPU LRRTM2 CKB DIO2 GRHL1 ANKH ART3 CDCA8 KLK10 PPP1R14C GRAMD1B NUSAP1 KIF18B PCSK6 SAPCD2
CITED4 DTX3L E2F8 PRLR PIK3C2G OTOL1 PLK1 UNC5C TNFRSF19 TMEM132B ESCO2 PRR9 GDF5 CACNG4 NGF AADAC APOD MCM3 FLRT3 BCHE EHF MAF LRR1 PCLAF OIP5
TYMS RTKN2 PSAT1 SHBG EREG NECTIN4 KLK8 CYP26A1 PIGR SEMA3E HROB SLC15A1 DUSP4 CKAP2 ANKRD22 PRR11 CENPH CCDC88C H3C1 TMPRSS4 CAPN6 KIF23 TRIP13 GJB6 GDNF
BRINP1 EXO1 SPON1 GDA IFIH1 VCAN ACTG2 KIF11 RAD54B UPK3A MGAM SOX11 OLFM4 IGFBP2 ENOX1 ECT2 MUC15 CD109 SFTPD BUB1B HPGD CCND1 GLIPR1 PARP12 IL19
BEX4 IL18R1 BRCA1 ASPM CFAP20DC MATN2 AUNIP EXOC3L2 SPDL1 PODXL HERC6 C4orf54 PLPPR4 CRTAM ROBO2 NMRAL1 HMMR ANO9 SEMA3B CDC20 BEND6 SH3RF2 KNTC1 CNTFR MRC2
MLKL SPTBN2 TLR3 PCP4 EDA2R RELN SLC2A9 CCNB2 IVL RYR3 CDKN3 HMGN2 PMF1 MCM2 SAMD9L SCUBE1 SYT16 MFGE8 UPK1B DEPDC1B ANKS1B GMNN SLC6A17 CTNND2 FOXQ1
PIEZO2 JAML TAC1 KCND2 GRP CDCA5 CLDN3 CWH43 SGIP1 DNA2 RTP4 KIF14 RBFOX1 PPFIA3 NDC80 IGSF5 STC1 CLCA2 SORT1 ESRRG OAS3 SPC25 SEPTIN3 STAT1 CIT
CRABP1 CLDN1 CENPM ACSS1 RIGI REN GTSE1 SLC27A2 GCNT1 WNT9B CRYBA4 FREM3 PARPBP TCHH ESPL1 DMBT1 ADCY1 C1orf232 PROM1 ADAM28 MCM10 LCP1 ZWILCH TENM1 CEBPE
FBP1 XKR5 PRSS22 CRTAC1 PBK TNFSF10 RNF213 SMOC2 EHD3 MBD1

Decreased expression (101):
- GREB1 (growth regulating estrogen receptor binding 1)
- GEMIN4 (gem nuclear organelle associated protein 4)
- DDIT4 (DNA damage inducible transcript 4)
- ARL4D (ARF like GTPase 4D)
- TENM2 (teneurin transmembrane protein 2)
- TEX11 (testis expressed 11)
- ZFP36L1 (ZFP36 like 1 zinc finger CCCH-type)
- COCH (cochlin)
- CDA (cytidine deaminase)
- ANO5 (anoctamin 5)
- MDC1 (mediator of DNA damage checkpoint 1)
- BBC3 (BCL2 binding component 3)
- FOS (Fos proto-oncogene, AP-1 transcription factor subunit)
- TPPP3 (tubulin polymerization promoting protein family member 3)
- DCHS2 (dachsous cadherin-related 2)
- SPOCK2 (SPARC (osteonectin), cwcv and kazal like domains proteoglycan 2)
- BRINP3 (BMP/retinoic acid inducible neural specific 3)
- DST (dystonin)
- TNS2 (tensin 2)
- RGS11 (regulator of G protein signaling 11)
- WNT9A (Wnt family member 9A)
- CHI3L1 (chitinase 3 like 1)
- KIF27 (kinesin family member 27)
- GFRA2 (GDNF family receptor alpha 2)
- HTR1D (5-hydroxytryptamine receptor 1D)
- EBF4 (EBF transcription factor 4)
- HDAC1 (histone deacetylase 1)
- PRSS57 (serine protease 57)
- BHLHE41 (basic helix-loop-helix family member e41)
- SCN7A (sodium voltage-gated channel alpha subunit 7)
- MAP1B (microtubule associated protein 1B)
- TP53 (tumor protein p53)
- SHISA4 (shisa family member 4)
- HIGD1B (HIG1 hypoxia inducible domain family member 1B)
- NPY (neuropeptide Y)
- MME (membrane metalloendopeptidase)
- ADAMTSL2 (ADAMTS like 2)
- FOXJ1 (forkhead box J1)
- SOCS3 (suppressor of cytokine signaling 3)
- RPL3 (ribosomal protein L3)
- RASL12 (RAS like family 12)
- ANO4 (anoctamin 4)
- FSTL3 (follistatin like 3)
- EIF3J (eukaryotic translation initiation factor 3 subunit J)
- COL6A1 (collagen type VI alpha 1 chain)
- NOPCHAP1 (NOP protein chaperone 1)
- GPA33 (glycoprotein A33)
- NPR1 (natriuretic peptide receptor 1)
- FRMPD4 (FERM and PDZ domain containing 4)
- IGDCC4 (immunoglobulin superfamily DCC subclass member 4)
- ZFP36L2 (ZFP36 like 2 zinc finger CCCH-type)
- GRIK3 (glutamate ionotropic receptor kainate type subunit 3)
- GCNT2 (glucosaminyl (N-acetyl) transferase 2 (I blood group))
- NOX4 (NADPH oxidase 4)
- SLPI (secretory leukocyte peptidase inhibitor)
- KRT14 (keratin 14)
- PRKCA (protein kinase C alpha)
- MDM4 (MDM4 regulator of p53)
- PLCE1 (phospholipase C epsilon 1)
- CFAP54 (cilia and flagella associated protein 54)
- PPP1R18 (protein phosphatase 1 regulatory subunit 18)
- PODNL1 (podocan like 1)
- FLNC (filamin C)
- SBNO2 (strawberry notch homolog 2)
- IQUB (IQ motif and ubiquitin domain containing)
- PANX2 (pannexin 2)
- HAL (histidine ammonia-lyase)
- DAPK2 (death associated protein kinase 2)
- EFHD2 (EF-hand domain family member D2)
- ERLN (endoregulin)
- LMOD1 (leiomodin 1)
- FOSB (FosB proto-oncogene, AP-1 transcription factor subunit)
- OTOP3 (otopetrin 3)
- MAT2A (methionine adenosyltransferase 2A)
- COL6A2 (collagen type VI alpha 2 chain)
- RNF212 (ring finger protein 212)
- OXTR (oxytocin receptor)
- GPRASP2 (G protein-coupled receptor associated sorting protein 2)
- VCAM1 (vascular cell adhesion molecule 1)
- PAPLN (papilin, proteoglycan like sulfated glycoprotein)
- FXYD6 (FXYD domain containing ion transport regulator 6)
- XKR4 (XK related 4)
- RORC (RAR related orphan receptor C)
- PBXIP1 (PBX homeobox interacting protein 1)
- PTX3 (pentraxin 3)
- HSPA8 (heat shock protein family A (Hsp70) member 8)
- LTBP3 (latent transforming growth factor beta binding protein 3)
- SCUBE3 (signal peptide, CUB domain and EGF like domain containing 3)
- HHIPL1 (HHIP like 1)
- NTN4 (netrin 4)
- ALPL (alkaline phosphatase, biomineralization associated)
- SPHK1 (sphingosine kinase 1)
- CACNA1G (calcium voltage-gated channel subunit alpha1 G)
- LRRC9 (leucine rich repeat containing 9)
- RPS2 (ribosomal protein S2)
- SMAD7 (SMAD family member 7)
- FGG (fibrinogen gamma chain)
- CD84 (CD84 molecule)
- SYNE2 (spectrin repeat containing nuclear envelope protein 2)
- PLIN4 (perilipin 4)
- CPA6 (carboxypeptidase A6)
